Adenine_NCI-H661
Homo sapiens, Harmonizome dataset Tahoe Therapeutics Tahoe 100M Perturbation Atlas

Adenine perturbation in NCI-H661 cell line (Tahoe Therapeutics)

Set type: drug perturbation
Association: gene-drug perturbation associations by differential expression of gene following drug perturbation
Measurement: gene expression by RNA-seq

Increased expression (100):
POTEF, TSC22D2, TENM3, PDGFC, ANK2, UACA, PCLO, DST, IMMP2L, EEF1A1, PRTG, NTM, PSME4, HNRNPA1, CDH6, TOX, ZFR, XPO1, MKI67, ZNF608, ELF2, NCOA2, ADGRV1, STAG2, CITED2,
SIPA1L1, NHSL1, PCCA, HSP90AB1, UBR5, ZNF292, FNDC3B, SFPQ, FER, SMYD3, HDAC9, GOLPH3, TENM2, AMBRA1, RANBP9, YBX1, ARB2A, CENPF, DPYD, SYNE2, TCF12, PCBP2, RB1CC1, ARID1B, TRPS1,
CADM2, RREB1, MICAL3, GARS1, GPC4, ANXA5, FAT1, TUBA1B, NDC80, SEMA3A, DNMT1, GREB1L, RICTOR, SDHA, SUPT5H, TOP2A, TPM3, EEF2, SNX13, DYNC2H1, THOC1, RERE, CRISPLD1, CUL2, DYNC1I2,
CEP135, HNRNPM, PRKD1, LEMD3, SEMA3C, SFMBT1, EXOC2, RBM33, EPB41L2, ACSL3, NFIB, HMGB2, PFN1, PCDH18, TAOK1, ASXL2, G3BP1, PBX3, NUP58, NDUFV2, CLSPN, TEX11, CAPZA2, SPECC1, U2SURP

Decreased expression (100):
- PTMA (prothymosin alpha)
- VIM (vimentin)
- RPS16 (ribosomal protein S16)
- TMSB10 (thymosin beta 10)
- HSPA5 (heat shock protein family A (Hsp70) member 5)
- TPT1 (tumor protein, translationally-controlled 1)
- RPL35A (ribosomal protein L35a)
- RPS8 (ribosomal protein S8)
- ISG15 (ISG15 ubiquitin like modifier)
- RPL37 (ribosomal protein L37)
- GAPDH (glyceraldehyde-3-phosphate dehydrogenase)
- WSB1 (WD repeat and SOCS box containing 1)
- MDK (midkine)
- COL1A2 (collagen type I alpha 2 chain)
- RPL31 (ribosomal protein L31)
- B2M (beta-2-microglobulin)
- GALNTL6 (polypeptide N-acetylgalactosaminyltransferase like 6)
- GNAS (GNAS complex locus)
- RPL11 (ribosomal protein L11)
- ANKRD33B (ankyrin repeat domain 33B)
- RPS24 (ribosomal protein S24)
- HSP90B1 (heat shock protein 90 beta family member 1)
- RPL9 (ribosomal protein L9)
- COL3A1 (collagen type III alpha 1 chain)
- GPC3 (glypican 3)
- RPL37A (ribosomal protein L37a)
- RPS27A (ribosomal protein S27a)
- SPAG9 (sperm associated antigen 9)
- CAVIN1 (caveolae associated protein 1)
- EIF1 (eukaryotic translation initiation factor 1)
- BACH2 (BACH transcriptional regulator 2)
- RPL23 (ribosomal protein L23)
- RPS6 (ribosomal protein S6)
- RPL34 (ribosomal protein L34)
- RPL19 (ribosomal protein L19)
- RPS21 (ribosomal protein S21)
- RPS12 (ribosomal protein S12)
- LUC7L3 (LUC7 like 3 pre-mRNA splicing factor)
- ANKRD12 (ankyrin repeat domain 12)
- NRG1 (neuregulin 1)
- RPL26 (ribosomal protein L26)
- RIGI (RNA sensor RIG-I)
- PLPP1 (phospholipid phosphatase 1)
- MYL12B (myosin light chain 12B)
- SLC5A3 (solute carrier family 5 member 3)
- RPS25 (ribosomal protein S25)
- TBCA (tubulin folding cofactor A)
- PCDH9 (protocadherin 9)
- FNDC3A (fibronectin type III domain containing 3A)
- RPS19 (ribosomal protein S19)
- CTNNA2 (catenin alpha 2)
- APOE (apolipoprotein E)
- RPLP2 (ribosomal protein lateral stalk subunit P2)
- S100A10 (S100 calcium binding protein A10)
- PGAP1 (post-GPI attachment to proteins inositol deacylase 1)
- PTGES3 (prostaglandin E synthase 3)
- RPL12 (ribosomal protein L12)
- RPS13 (ribosomal protein S13)
- FTL (ferritin light chain)
- NEBL (nebulette)
- ARL6IP1 (ARL6 interacting reticulophagy regulator 1)
- RSL1D1 (ribosomal L1 domain containing 1)
- ATF4 (activating transcription factor 4)
- SYT1 (synaptotagmin 1)
- IFIH1 (interferon induced with helicase C domain 1)
- RPS10 (ribosomal protein S10)
- AKAP12 (A-kinase anchoring protein 12)
- RPL7A (ribosomal protein L7a)
- RPS17 (ribosomal protein S17)
- RACK1 (receptor for activated C kinase 1)
- MAP4 (microtubule associated protein 4)
- ANKHD1 (ankyrin repeat and KH domain containing 1)
- IGF2 (insulin like growth factor 2)
- RPL38 (ribosomal protein L38)
- RPL27 (ribosomal protein L27)
- ACTG1 (actin gamma 1)
- RPL36A (ribosomal protein L36a)
- MRPS6 (mitochondrial ribosomal protein S6)
- LYST (lysosomal trafficking regulator)
- DNAJA1 (DnaJ heat shock protein family (Hsp40) member A1)
- CNRIP1 (cannabinoid receptor interacting protein 1)
- RPS3 (ribosomal protein S3)
- UBE2K (ubiquitin conjugating enzyme E2 K)
- LHFPL6 (LHFPL tetraspan subfamily member 6)
- PDE4D (phosphodiesterase 4D)
- ST13 (ST13 Hsp70 interacting protein)
- IRF2BP2 (interferon regulatory factor 2 binding protein 2)
- HNRNPK (heterogeneous nuclear ribonucleoprotein K)
- RPS15 (ribosomal protein S15)
- ADNP (activity dependent neuroprotector homeobox)
- AKAP9 (A-kinase anchoring protein 9)
- MCL1 (MCL1 apoptosis regulator, BCL2 family member)
- ARID4B (AT-rich interaction domain 4B)
- RAB2A (RAB2A, member RAS oncogene family)
- IQGAP1 (IQ motif containing GTPase activating protein 1)
- MORF4L2 (mortality factor 4 like 2)
- ZEB2 (zinc finger E-box binding homeobox 2)
- NACA (nascent polypeptide associated complex subunit alpha)
- INTS6 (integrator complex subunit 6)
- PCDH7 (protocadherin 7)
